Gene list: BEC
Species: Homo sapiens
Database: Harmonizome dataset DeepCoverMOA Drug Mechanisms of Action
Link: https://pubchem.ncbi.nlm.nih.gov/compound/9877608
Set type: drug perturbation
Association: gene-small molecule associations by differential expression of gene following small molecule perturbation
Measurement: protein expression by mass spectrometry

High expression (98):
PIP, AZGP1, SBSN, DNAH12, SEMG1, SYN2, SSNA1, SRGAP3, USP53, TENT5A, ZNF532, TMLHE, F3, RARA, CPA4, VCF1, HAL, GLUL, TIMM8B, FAT4, RFX2, ERCC1, MGLL, IVNS1ABP, DES,
FAN1, UBE2L6, EIF4EBP1, ANTKMT, MED10, RNF8, ERVK3-1, CASKIN1, RTL6, ATF7, CST6, ZRANB3, SATB2, UNC80, EPOP, AEN, INPP5E, CCDC85B, FAM234B, EMB, BRSK2, SPATA2, S100A2, CIAO2B, CLTB,
ATP6V1F, SLC16A7, SS18, MYCBP, SLC35A3, ERVMER34-1, VSIR, ZUP1, PHF1, CEP72, TUBGCP4, MED12L, CTNND2, POLQ, USP43, PITX1, SYTL3, IPPK, KPTN, RPUSD1, CBLC, ARSB, NDFIP2, ZNF410, CEP152,
DCLRE1A, CRTC3, GSE1, USP31, UBE2C, TRIR, ENC1, RBIS, TRMO, RPGR, CDCA7, ZRANB1, ZNF124, TGFBR3, MAP3K11, SPRTN, RNF4, MATR3, BCORL1, BORCS7, B4GALNT1, ALS2CL, AURKAIP1

Low expression (100):
- H2AC18 (H2A clustered histone 18)
- VAV1 (vav guanine nucleotide exchange factor 1)
- SEMA6B (semaphorin 6B)
- FGG (fibrinogen gamma chain)
- SYNE3 (spectrin repeat containing nuclear envelope family member 3)
- ATP8B1 (ATPase phospholipid transporting 8B1)
- ASAP3 (ArfGAP with SH3 domain, ankyrin repeat and PH domain 3)
- C6orf62 (chromosome 6 open reading frame 62)
- C18orf32 (chromosome 18 open reading frame 32)
- BCL3 (BCL3 transcription coactivator)
- DERPC (DERPC proline and glycine rich nuclear protein)
- GDF15 (growth differentiation factor 15)
- B2M (beta-2-microglobulin)
- MARCHF7 (membrane associated ring-CH-type finger 7)
- TEN1 (TEN1 subunit of CST complex)
- FRMPD1 (FERM and PDZ domain containing 1)
- SGSH (N-sulfoglucosamine sulfohydrolase)
- ETV5 (ETS variant transcription factor 5)
- SARAF (store-operated calcium entry associated regulatory factor)
- MLXIPL (MLX interacting protein like)
- MAP2 (microtubule associated protein 2)
- CEMIP (cell migration inducing hyaluronidase 1)
- CALD1 (caldesmon 1)
- SLC25A36 (solute carrier family 25 member 36)
- SULF2 (sulfatase 2)
- CDPF1 (cysteine rich DPF motif domain containing 1)
- HEXD (hexosaminidase D)
- SASH1 (SAM and SH3 domain containing 1)
- FBXL17 (F-box and leucine rich repeat protein 17)
- SERINC5 (serine incorporator 5)
- ZNF444 (zinc finger protein 444)
- VPS37B (VPS37B subunit of ESCRT-I)
- TACSTD2 (tumor associated calcium signal transducer 2)
- LAMA3 (laminin subunit alpha 3)
- ZNF646 (zinc finger protein 646)
- PHACTR2 (phosphatase and actin regulator 2)
- CILP2 (cartilage intermediate layer protein 2)
- ZNF414 (zinc finger protein 414)
- TJAP1 (tight junction associated protein 1)
- PCMTD2 (protein-L-isoaspartate (D-aspartate) O-methyltransferase domain containing 2)
- ADIPOR1 (adiponectin receptor 1)
- CYP27B1 (cytochrome P450 family 27 subfamily B member 1)
- PRF1 (perforin 1)
- RAB27B (RAB27B, member RAS oncogene family)
- ZBTB38 (zinc finger and BTB domain containing 38)
- DEPDC5 (DEP domain containing 5, GATOR1 subcomplex subunit)
- SLFN5 (schlafen family member 5)
- CNEP1R1 (CTD nuclear envelope phosphatase 1 regulatory subunit 1)
- RGL3 (ral guanine nucleotide dissociation stimulator like 3)
- FTL (ferritin light chain)
- ADAMTS7 (ADAM metallopeptidase with thrombospondin type 1 motif 7)
- TNNC2 (troponin C2, fast skeletal type)
- GGACT (gamma-glutamylamine cyclotransferase)
- TNFRSF21 (TNF receptor superfamily member 21)
- FTH1 (ferritin heavy chain 1)
- CNTROB (centrobin, centriole duplication and spindle assembly protein)
- C4BPA (complement component 4 binding protein alpha)
- TAB3 (TGF-beta activated kinase 1 (MAP3K7) binding protein 3)
- BCLAF3 (BCLAF1 and THRAP3 family member 3)
- DYNC2I1 (dynein 2 intermediate chain 1)
- AASS (aminoadipate-semialdehyde synthase)
- FAM89A (family with sequence similarity 89 member A)
- RAB26 (RAB26, member RAS oncogene family)
- LRP10 (LDL receptor related protein 10)
- GLS (glutaminase)
- PDE2A (phosphodiesterase 2A)
- REPIN1 (replication initiator 1)
- PLEK (pleckstrin)
- MYL3 (myosin light chain 3)
- MT1X (metallothionein 1X)
- WASF3 (WASP family member 3)
- CCPG1 (cell cycle progression 1)
- KMT2B (lysine methyltransferase 2B)
- DAAM1 (dishevelled associated activator of morphogenesis 1)
- EMC10 (ER membrane protein complex subunit 10)
- SP140 (SP140 nuclear body protein)
- BLOC1S3 (biogenesis of lysosomal organelles complex 1 subunit 3)
- RCAN3 (regulator of calcineurin 3)
- THSD4 (thrombospondin type 1 domain containing 4)
- HSPA12B (heat shock protein family A (Hsp70) member 12B)
- VAMP4 (vesicle associated membrane protein 4)
- ZNF440 (zinc finger protein 440)
- RNF113A (ring finger protein 113A)
- PLEKHG1 (pleckstrin homology and RhoGEF domain containing G1)
- PDCD4 (programmed cell death 4)
- ATP5IF1 (ATP synthase inhibitory factor subunit 1)
- YIPF1 (Yip1 domain family member 1)
- CEBPZOS (CEBPZ opposite strand)
- TMEM87B (transmembrane protein 87B)
- HROB (homologous recombination factor with OB-fold)
- SLC26A11 (solute carrier family 26 member 11)
- ABHD14A (abhydrolase domain containing 14A)
- CDKN1A (cyclin dependent kinase inhibitor 1A)
- TREX1 (three prime repair exonuclease 1)
- RCN1 (reticulocalbin 1)
- CLDN3 (claudin 3)
- HDAC4 (histone deacetylase 4)
- CREG1 (cellular repressor of E1A stimulated genes 1)
- EGR1 (early growth response 1)
- FKBP1A (FKBP prolyl isomerase 1A)
